Dexamethasone_NCI-H2347
Homo sapiens, Harmonizome dataset Tahoe Therapeutics Tahoe 100M Perturbation Atlas

Dexamethasone perturbation in NCI-H2347 cell line (Tahoe Therapeutics)

Set type: drug perturbation
Association: gene-drug perturbation associations by differential expression of gene following drug perturbation
Measurement: gene expression by RNA-seq

Increased expression (100):
MT2A, BIRC3, ERRFI1, TOP1, EPS8, MBNL1, IL6ST, UBC, P4HA1, SSBP2, CTNNB1, HOMER2, FCHO2, FKBP5, AREG, TOP2A, AKAP13, NPM1, TANC2, S100A6, AHNAK, PHLDB2, ATP2B4, SACK1A, KRT8,
ANXA2, ATP1A4, KLF6, EREG, MMAB, KRT18, PTPN12, NUCKS1, ESYT2, ACTG1, SGPP2, NDFIP1, OGA, DPP4, NEDD4L, BASP1, TSC22D3, HIF1A, FN1, KRT7, TIPARP, RNF145, UBE2E2, UGP2, SLC20A1,
PRKDC, FGD4, NCKAP1, IQGAP1, TPT1, ELL2, B3GNT5, CCNI, EIF1, SERPINB1, RDX, MT1E, SSR3, CTSB, JAK1, TAOK3, AP3S1, ASAP1, LTA4H, YWHAZ, DSTN, MT1X, IRS2, KTN1, S100A10,
HNRNPK, RBM25, CCBE1, FLNB, HPCAL1, TGFBR2, LHFPL2, PELI1, XPR1, B4GALT1, HNRNPH1, GOLPH3, TNPO1, ZBTB20, CLINT1, LGR4, ID1, DUSP6, SEPTIN7, MAP4, KPNB1, CCDC6, CCT5, LARP1, ACSL3

Decreased expression (100):
NDRG1, ERO1A, GRB10, IGFBP3, SAMD4A, FNDC3B, GAPDH, TSC22D2, FTL, GPRC5A, HSP90B1, EXT1, DTNA, FTH1, FAM13A, LMO7, TRIO, SLC5A3, FHIP1A, DUSP10, PPARD, PTK2, FAM3C, FBXO32, LIMCH1,
BHLHE40, PTMA, ASPH, ISG15, LOC112694756, SEMA3A, ITGA2, KMT2E, MRPS6, LAMC2, MYO5B, DCBLD2, IFI16, ARRDC3, RBPJ, MXD1, SLC2A1, UBA6, CD2AP, SMURF1, MAP4K5, MSI2, MACC1, NAV2, PARP14,
ZNF292, P4HB, PGK1, SQSTM1, PKM, SOX4, NFKB1, FAM162A, MYH9, HLA-A, PLAU, MBOAT2, PLOD2, CD47, VEGFA, CLIP4, HMGA1, G0S2, FOSL1, CD109, HLA-B, CLDN4, KHDRBS3, TBL1XR1, ABL2,
SMAD3, ARID4B, ABCA1, SH3KBP1, PLSCR1, CSTB, ENO2, RPLP1, FAM107B, IFIH1, LYN, BLZF1, MCTP2, NPEPPS, RNF213, NR3C2, DLG1, TM4SF1, PFKFB4, RBM47, CCNL1, CD44, ANTXR2, HERC5, MICAL3
